Rap1a KO mouse GSE46209 sample 1442
Mus musculus, Enrichr library Gene Perturbations from GEO

Study: GSE46209
Set type: genes differentially expressed after knockdown, knockout, mutation or overexpression of the named gene
Resource: http://www.ncbi.nlm.nih.gov/geo/

Up-regulated or higher (285):
Pik3r3, Gmppb, 4933406L23Rik, G6pc1, Gck, Nucb2, Klf10, Hsd17b2, Copg1, Mageb5b, 6820445E23Rik, Fgf17, 4921521C08Rik, Depdc1b, Pdia3, Krt24, Bdh1, Chac1, Cyp2d9, Bmp4, Nol10, Chordc1, Pdilt, Dnajc3, Csrp3,
Orm3, Pdlim4, 2810487C13Rik, Nudt7, Fasn, Mmp15, Nars1, Prb1c, Psmc4, Cd163, BC030307, Lipk, GM3601, Cxcl1, Slc25a45, Vti1b, Cxcl5, Angptl4, Grb7, Arrdc3, Ccnf, Ftsj3, Sdr9c7, Fam98a, Tuft1,
LOC548102, Xlr3b, A230091C14Rik, Casp8, Sqle, Gm17501, Hsd3b5, Nlrp10, Cyp3a16, Upk3b, Hspa8, Spp1, Sult3a1, Ugt2b37, Zfp536, Hspa1b, D6Ertd490e, Melk, Marco, Lrat, Has3, Cmah, Cela1, Dbp, Elovl6,
2010007E15Rik, Chst1, Hopx, Tsku, Crocc, Rgs1, Manf, C730036E19Rik, D6Ertd527e, Rnf186, Glis3, Hsp90b1, Srm, 4930545L23Rik, Pim1, Them7, Cfap90, Gm17597, Jpt2, Gm19521, AU014965, Slc25a47, Nxf2, Onecut1, Ces2c,
Gbe1, Scn10a, Inhbc, Mgll, Fbln7, LOC100048884, Cplane2, Armc5, Tmc2, Cyp7b1, Gmds, Snai2, Serpina9, Cyp26b1, H2ac23, Clec2h, Slfn4, Cyp1a1, Dusp1, Rax, Ifi27l2a, Mup2, Fut7, Lax1, Phaf1,
Hyou1, Shld2, Speer4b, Ptbp1, Ube2c, Mup5, Dio1, Ces2b, BC024137, Aacs, Or10ad1c, Mrtfa, Pdia4, Dct, Ugt2b38, Igfbp5, Inhbb, Rarres1, BC048679, B230110C06Rik, Gale, Sec23b, Gpd2, Kpna2, Uso1,
Acsm2, Apoa4, Uba5, C80719, Lcn2, H2bc23, Gm15408, Gcgr, 2310066F23Rik, Creld2, Mustn1, Ly6c1, Hsph1, Gm2788, Bst2, Thrsp, Gm15085, Mup10, Ero1b, Inhbe, Fkbp1b, Papss1, Hmox1, Olfml1, H3c14,
Ly6a, Ccna2, Fgf21, Cyp4a12a, 6030451C04Rik, Fndc3b, Tafa4, 9030619P08Rik, Ctps1, Serpina5, Cadm4, Aox3, Serpina7, D9Ertd596e, Gdf10, C76614, G530011O06Rik, Sncg, Spef1l, Gm6788, Mup3, Golm1, Sdf2l1, Slc35b1, Defb29,
Dagla, Tuba1c, Ccer1, Cd14, Pfkfb1, Gata5os, Vnn1, Tgm1, Plpp5, Serpina4-ps1, AU015621, Nlrp12, Acnat2, Tkfc, Klrg1, Tubb5, Zfp36, Lpin1, Rgs16, Fcna, Elovl3, Chlsn, Cnpy3, Klhdc7a, Bach2,
Sult5a1, Egfr, 1110015O18Rik, Cyp3a44, Cyp2d13, Tbc1d2, Zfp9, Catsper3, Trp53inp2, Nxph3, Scara3, Keg1, BC030867, Lce1h, Pmfbp1, Slco1a1, Dnajb11, Paqr9, Kcnt2, D19Ertd79e, Nans, Uck1, Depp1, Rhbg, Plcxd2,
Sofu1, Frmd8, Derl3, H2-Q2, Slc22a7, Ppm1e, Slc34a2, Me1, Cnmd, Slc10a2, Mki67, Fabp5, 1700092E16Rik, Nxpe2, Cipc, Cad, Gm11992, Cldn7, Glul, 1110006E14RIK, Cyp2d40, Clca4c-ps, Smpdl3b, LOC624295, Serpina12,
Cela2a, Acot11, Slc6a20a, Gna14, Ccdc25, 4833447P13Rik, Nrep, Rrm2, Pklr, Slc33a1

Down-regulated or lower (312):
Hps4, LOC640746, Dusp6, Ldoc1, Prom1, 4932433N03Rik, Upp2, Sdsl, Slc16a5, A130012E19Rik, Angptl8, Dcaf12l1, Lhpp, Adgrf1, Akr1b7, Terf2ip, Lrp11, Ppargc1a, Raet1a, Lnx2, Tent5c, Lratd1, Spin4, Cd36, H19,
Rhobtb1, Cmpk2, Hnf4aos, Jun, Igf1it, Mmd2, A130064L14RIK, Cyp4b1, Skil, Dhtkd1, Foxa3, Slc25a51, Acot4, A930035D04Rik, Id1, Aldh1b1, Id2, D2Ertd612e, Ccng2, Tstd1, Abcd2, Hbb-b1, 9430053O09Rik, Gsta2, LOC553089,
Atp6v0d2, Rnf125, B4galt2, Mt1, Col5a3, Hhex, Got1, Snhg4, Slc22a26, Lonrf3, Tasor, Cyp2b10, Atp2c2, Chka, Slc17a1, Trim37, Esm1, Kcnn2, Sult1c2, Lrit2, 2410024N13Rik, Loxl4, Myc, Sack1f, Serpinb1a,
Arl13b, Lpl, Sybu, Hba-a2, Mir17hg, Slc8b1, Cd180, A430102J17Rik, Gsdmc2, Actg1, D5Ertd798e, Zkscan4, Fbxl14, 2310035P21Rik, Fmo5, Zfyve16, Fhod3, Gm8801, Lepr, Ypel2, Sds, Hao2, Dnajb3, Gldc, Pou2af2,
Atp4a, D11Ertd80e, Cyp4f15, Fads6, Etnppl, Hunk, Ier2, Ethe1, Rasgef1b, Greb1l, Tmco2, Clec14a, Mia2, 0610005C13Rik, Lonrf1, Mid1, Gzmc, Tafa2, Crmp1, Hebp1, Whamm, Slc22a4, Rgs5, Noct, Cct6b,
Rbp1, Mfsd2a, Sdc1, Asl, Emp2, AA407787, D18ERTD232E, Fam81a, Cth, Flvcr2, Nab2, Vmn1r51, Klk1b3, C030047K22Rik, Nrg1, Calhm6, C76533, Irak2, Robo1, Ntan1, Adss1, Lrit1, A130094D17Rik, C77190, 4930408K08Rik,
Gpr155, Sult1e1, Tmem218, 9430013L14Rik, Gsta4, LOC100504898, Csad, Fuom, Fam13b, Id3, Clpx, 5031425E22Rik, 9130221L21Rik, Dennd2b, Cox7a1, Ppp1r3c, Ugt2a3, Foxq1, Mt2, Foxo1, Smad7, Sgk1, Cyp7a1, Camk2n2, Per1,
Slc7a2, 130004C03, Snord89, Cep290, 2410002F23Rik, Spink10, Necab1, Amdhd1, Arhgap18, Rsad2, Cyp2g1, Olig1, 2310047N11Rik, Slc41a2, Oosp1, Slc3a1, Blm, Ppp1r3g, Eps8l1, Grk5, Bmper, Gm19313, Fam81b, Cpm, H2-Ab1,
Rad54b, Cirbp, Zmat1, Zfp85, Klf1, Dbt, 4933407I08Rik, Zfp715, C130034I24Rik, Irx5, Cyp3a41b, Fem1c, Cdkn1a, Aph1b, Rorc, Slc67a2, Krt23, Tcp11l2, Arl4a, Nnmt, Gadd45g, Egr1, Mthfd1l, Abcg5, Coq8b,
Gpat3, Trim13, Btla, D9Ertd306e, Ppfibp2, Plch1, Ca1, Ddias, Ggt6, Mael, Ubtd2, Gzme, Ppp1r42, Cc2d2a, Ifit1, Hcar2, 2010109K09Rik, Olfm3, Arhgef37, Gdf15, Gls2, G0s2, Nfil3, Cadm1, Taf15,
Il1rn, Zfp518a, Phlda1, Fam13a, Nrg4, Vldlr, Slc45a3, Gm10923, Tk1, Bmal1, Tuba8, Cyp2b13, Echdc3, Sowahb, 9330112F22Rik, Prelid2, Slco1a4, Slc2a1, Trmt9b, Gm11266, H2ac19, 2810043O03Rik, Lyve1, Afmid, Hoxa7,
Pde7b, Il7, BB070754, Mis18a, Tspyl4, Btg2, Nipal1, Plk3, Stmnd1, Ankrd52, LOC100504841, Lgalsl, Gsta1, C77648, Serpina6, Ccn2, LOC102634034, D13Ertd150e, Ropn1l, P2ry14, Slc66a3, Lce1b, 2900009J06Rik, Acot3, Asns,
Gstm3, 6030422H21Rik, Spink1, GM19729, Wnk3, Npas2, AW493563, Degs1l, D5Wsu152e, Tmem35b, Pdk4, Fam89a
